Organism: Homo sapiens
Source: Enrichr library LINCS L1000 Chem Pert
Set type: genes differentially expressed after treatment with a drug or compound
Resource: https://clue.io/

Up-regulated or higher (36):
- ADCY2 (adenylate cyclase 2)
- AMDHD2 (amidohydrolase domain containing 2)
- ARHGAP32 (Rho GTPase activating protein 32)
- ARL6IP1 (ARL6 interacting reticulophagy regulator 1)
- ATP2B1 (ATPase plasma membrane Ca2+ transporting 1)
- ATXN2L (ataxin 2 like)
- BAZ2A (bromodomain adjacent to zinc finger domain 2A)
- BRAP (BRCA1 associated protein)
- BTF3 (basic transcription factor 3)
- C11orf71 (chromosome 11 open reading frame 71)
- CA14 (carbonic anhydrase 14)
- CD44 (CD44 molecule (IN blood group))
- CDC14B (cell division cycle 14B)
- CEP104 (centrosomal protein 104)
- CHD8 (chromodomain helicase DNA binding protein 8)
- DOK4 (docking protein 4)
- EDA (ectodysplasin A)
- ELF5 (E74 like ETS transcription factor 5)
- FAM234B (family with sequence similarity 234 member B)
- HLA-DRA (major histocompatibility complex, class II, DR alpha)
- HOMER2 (homer scaffold protein 2)
- ITGA2B (integrin subunit alpha 2b)
- LAP3 (leucine aminopeptidase 3)
- NFX1 (nuclear transcription factor, X-box binding 1)
- NRF1 (nuclear respiratory factor 1)
- PHKB (phosphorylase kinase regulatory subunit beta)
- PNP (purine nucleoside phosphorylase)
- RACK1 (receptor for activated C kinase 1)
- RAD50 (RAD50 double strand break repair protein)
- RBM6 (RNA binding motif protein 6)
- RPL31 (ribosomal protein L31)
- TAF1A (TATA-box binding protein associated factor, RNA polymerase I subunit A)
- TRIM13 (tripartite motif containing 13)
- UTP14A (UTP14A small subunit processome component)
- ZNF862 (zinc finger protein 862)
- ZNF91 (zinc finger protein 91)

Down-regulated or lower (32):
ACTL7A ADAM23 ANKRA2 AOX1 ARL4C ASPH BCKDHB BIN3-IT1 CAPN1 CCDC144A CCL5 CENPC DENR DVL1 ELAVL1 EML3 FAM135A GPLD1 HGFAC KIF22 MAN2B1 MELK NR3C1 NR3C2 NSDHL
PLSCR1 RFC2 SEC63 SYT1 TIMCC TUBB6 ZSCAN2

Gene list: CPC002 HCC515 6H-cymarin-10.0
